Organism: Homo sapiens
Source: Harmonizome dataset LINCS L1000 CMAP Signatures of Differentially Expressed Genes for Small Molecules
Set type: small molecule perturbation
Association: gene-small molecule associations by differential expression of gene following small molecule perturbation
Measurement: gene expression by L1000 assay

Increased expression (51):
1060P11.3, ACTA2, AKAP12, ALDOB, APOE, CCL5, CLU, CNN1, COL14A1, CRYAB, CST3, CSTA, CXCL5, DEFB1, DEPTOR, FLRT3, FOLR1, FUCA1, GABBR2, GATM, GDF15, GLS, GOLGA8A, GOLGA8B, ITGB3,
KANK1, KCNJ16, LITAF, LMOD1, MAOA, MATN2, MMP9, MYH11, NDN, PDE1A, PEBP1, PRKCD, SDC2, SLC4A4, SNHG32, SRC, STAT1, STMN2, STOM, STXBP1, SYNGR3, TFF3, TM4SF4, TNS1, TSC22D3,
XK

Decreased expression (41):
MCM6, FOSL1, PCNA, ZWINT, ARPP19, CENPU, DENND1B, LIMCH1, MCM5, MSLN, TFAM, AEBP1, MCM3, ERAP2, MCM4, CDC45, PNP, DTL, SLC25A46, FEN1, MCL1, GINS2, LIG1, EMP1, NET1,
AMD1, PCLAF, NPTX2, RGCC, RIN2, DNAJC9, PRSS21, RFC2, SUMO3, NEBL, ARL4C, ARHGDIB, TK1, MCM2, TYMS, AXL

Gene list: BRD-K85402309_dovitinib_HS578T_24_h_1.11_um
